# GSE187006 3 V 2 VALPROIC ACID HUMAN

Organism: Homo sapiens
Source: Enrichr library RummaGEO DrugPerturbations 2025
Set type: genes differentially expressed after treatment with a drug or compound
Resource: https://rummageo.com/

Up-regulated or higher (1000):
RTL9, RALB, BARX1, BAHD1, KLF16, OGDHL, GPRIN2, SLC7A14, TMEM63C, ANKRD63, DTNBP1, TCP11X2, MAP2K6, RMND5A, SGK1, GADD45A, SH3GL2, PDE6D, USP35, ADCK2, EEF1AKMT4, BDNF, HPS1, ATG4A, SERAC1,
SCUBE1, DIRAS2, RAI1, FAIM2, CEBPA, SPTSSB, STX1A, CALB2, CTSC, HS6ST2, RASGRP2, PEPD, CRLF1, MAP7D2, SH2D5, TUBA4A, UBTD1, MAST3, OLFM1, CKMT1B, DENND2C, HLA-B, ADRA2A, LGI3, OAT,
SELENOK, STAC2, H1-1, SAP30L, PIR, TRIM61, TTBK2, KLHDC10, ADCY8, TMEM266, THEMIS2, QPCT, CHST11, RTN4RL2, DEPDC7, PLPPR4, DBNDD1, RPRM, LAMTOR3, FBXO2, PTPRN2, TMEM37, SQOR, BLVRB, KCNK12,
NMRK1, DOC2B, SLC3A2, MFSD1, FRMPD3, VPS41, LAMA2, TTC39B, ZNF774, PABPC5, TCAF2, KDM4C, PPP2R2B, MARCHF4, THEM5, CDH13, ACSL3, EPOR, CLDN23, QNG1, AHNAK2, RBM11, UGT1A10, DACH2, STEAP1,
ZRSR2, TMEM59L, ASS1, GSTT1, WDR86, RCBTB1, GNG7, SLC48A1, HLA-A, PDK3, NOMO2, KCNG1, CALCB, STARD10, NXPH4, SH2D3C, GANC, C1QL1, SRPRB, SGK3, CRYM, HMOX1, CHORDC1, PRKCSH, FLCN,
ATP1B3, ACSL4, PABPC1L2A, AIG1, RNF157, OXCT2, MADD, APBB2, NPIPB12, RPS6KA6, PTTG2, LAPTM4B, MID2, CDK5R2, DNAJC12, BEND4, PGK1, FAM194C, FAM24B, CALN1, HS6ST3, FAM43B, LLPH, PLEKHH2, RRP15,
NAB2, ANGPT1, TDRD7, ADGRF4, B3GALT1, EIF1AX, CAMK2D, DKK3, UNC5A, ALDH3A2, GABRG3, NXPE3, ATP6V1H, CDHR3, ID2, QDPR, TYW1B, HAPLN3, HRNR, STC1, SCPEP1, NPPC, NXPH3, PNPLA4, ANO5,
MGAT4A, RIMBP2, PIWIL1, ATP2B3, SYT6, KCNC1, PNPLA6, HLA-C, PPARGC1A, ELFN2, NWD2, PRKCG, AKR1B1, SYN3, FRRS1, INSYN1, TBXA2R, SNAP25, GRID1, CDPF1, RGS4, SLC17A7, ABCG4, OSBPL3, MAP6D1,
TH, PREB, ITGA3, H4C15, TMEM273, SLC9A7, CNTN1, CYP2U1, EML5, CLDN10, SARS1, KLHL15, LURAP1, NCS1, TSPAN15, HPCAL4, SIRT4, SYNGR1, JUN, INHBE, CNTNAP3, MPZ, GABRA3, ATP2A3, CEND1,
TSPAN13, VAV3, FRZB, CHD6, RGPD2, NT5DC3, PUDP, IL17RA, DOK3, SLITRK4, CYCS, SHC4, PDXK, TMCC2, TPMT, LMBR1, CABP1, SELENOM, ADCY5, NCEH1, GPR176, TAFA5, ATP6V1C1, EPHA8, SUSD4,
PCBP3, GAMT, CAMK2G, KCNH3, PLGLB2, HOXC13, SMIM10L2B, PAIP2B, CAMK2N2, PEDS1, FAM219A, PPP1R3C, LRRC61, AP1AR, GVQW3, SLC8B1, ALG10B, FGF11, TCEAL2, KCNC4, RETREG2, HSF4, EML6, MT1X, DUSP10,
PLEKHB2, CITED1, TMEM108, RIMBP3, SPINK2, PPEF1, CGREF1, SEC11C, CAMKK1, PHYHIP, ZDHHC19, RGS7BP, CLPB, GRK3, MRPL41, MLXIPL, TBC1D2, CTTNBP2, LYSMD4, FAM90A24, PRR5, ANK1, PLPP2, PIGN, TSC22D3,
PCDH15, RNF187, SLC36A1, TLR9, SLC4A11, SLC7A10, PACSIN1, HCFC1R1, ELOVL7, RADX, STARD5, ATP6AP2, SH3BGRL, SOWAHA, SLC24A4, TMEM176B, CALM1, AMOT, INAFM1, CCDC69, FAM90A20, PSMD10, FAABTP, SEPTIN4, CLSTN1,
EXOC3L1, PHLDA2, NTPCR, ASPHD1, NALCN, CNGA3, DRD2, ATP10D, TPK1, DGKE, ZDHHC14, ABCD2, PPP2R2C, CADM2, UNC13A, PRKCB, ZNF844, KCNJ3, CAMK1G, JADE2, ZHX3, MORF4L2, GDF15, TMT1A, CHAC1,
TMEM35A, PDIA6, GRAMD1C, STMN3, SDF2L1, UPP1, DUSP9, MAP1LC3A, RCAN2, TLR5, TAFA1, HYDIN, LRATD1, KANK3, PTPRN, ABCB1, MSH4, ZNF706, VPS13A, AJAP1, PNPLA3, RAB4A, VDR, NSMF, LIPH,
SRXN1, AKAP1, MAST4, AP1S1, ARHGAP4, HCN2, GARS1, CRHR1, NAPG, THUMPD3, TRIM7, PEG3, KRTAP19-1, UBASH3B, F8A2, SPEG, C15orf61, PDPK1, NABP1, LOC102724428, FNDC1, BLVRA, EFR3A, INPP5A, ECE1,
LANCL3, EDIL3, SMARCA2, FKBP4, SPRING1, SLC38A3, SNX16, CTSB, MISP, GOLGA7, SLC67A2, LHFPL7, EBF4, ZNF699, GDE1, PHOX2A, SNURF, GLRX3, PRKAG2, PDLIM4, CXorf58, ATP8B3, ALG13, MT1F, ANKMY2,
C5orf63, SPAG4, C4orf33, ENTHD1, CENATAC, LUZP2, MRAP2, VSNL1, USP17L22, HEPH, MPP2, PDIA4, PRRT1, ARHGEF7, GABRG2, MOGAT2, ZXDA, ZNF771, TMEM255B, CDYL2, MIEN1, COL6A2, GABRB3, PCSK1, SLC25A4,
COXFA4, NELL1, ATP13A2, ESRRG, SEH1L, COTL1, TKT, GABRA5, ARAP2, UGT1A8, F8A3, STEAP2, IFFO2, KIRREL3, MYO18B, BCAT1, SNRPN, MAP3K21, VWA5B2, TMEM191B, LTK, VCF2, FAM167A, ZNF280D, JAK1,
TOMM70, TXNRD1, CARD19, TM2D2, PDGFB, MGMT, ZCCHC2, DCAF4, SEPHS2, EHD3, NAP1L3, PLCD3, ADM, CCDC85B, RAB11FIP4, BMAL1, BCO2, LRAT, TUNAR, GPR158, PNMA2, GLRB, CACNG5, GPR3, SLC7A1,
PLAU, CDS2, TPPP, SLC35F2, NEIL2, AP1S2, TJP3, TBX1, UBE2N, MSANTD4, SMIM13, MYH15, TCEAL7, THBS2, ERGIC1, IGF1, SEL1L, ULBP1, ETS2, CNKSR1, YBX2, ELMOD1, MAOA, PHOSPHO1, CHRD,
HMCN2, TMEM132E, GALNT15, LDAF1, ERO1B, FSTL5, SHISA6, MICU1, C4orf50, PPP1R1A, EFNA3, SUSD3, NPIPB6, NALF2, MSRB2, SEMA6B, HPCA, TOX2, ICAM5, ZNF676, ALS2CL, PRKX, AKR1C3, NOP10, KIAA0319,
TUSC1, TMEM271, CDH18, SLC25A41, CES3, ITPR2, SNCB, RASGRF1, ENPP5, XPOT, CAMK4, AZIN2, VWA5A, HES7, TMEM74, FBXO44, GMDS, FMNL1, ACTR3C, C11orf96, SGSM1, NQO2, LRFN5, WDR12, DGKK,
HIVEP2, DUSP19, MAN1A1, EBAG9, NUS1, ADGRG5, MRPS23, SLC18A3, CD40, MPC1, SYT1, BMERB1, ENHO, GNAL, SP6, USP17L2, KLHL8, CILP2, PLCL1, SLC8A2, MRPS30, WWP1, ABHD10, EGLN3, CPAMD8,
B3GAT2, GABRB2, EYA1, C1orf115, BNIP3, NTRK3, ST6GALNAC3, ARL8B, PID1, CALM3, DDIT3, FAM163B, PNPO, CISD1, NBDY, PFKP, CAMKV, NEFH, VIPR2, PTGER3, AKR1C8, KIF20B, SLC67A1, NMNAT3, CLDN11,
ANKRD33, PACC1, NTF4, ZNF736, GABRG1, FRRS1L, ZMAT3, BRMS1L, SYPL2, FBXO41, FAM90A15, NPY2R, TMEM255A, ZNF208, CCM2L, TENT4B, EEIG2, DYNC1I1, SERINC5, MTCH1, ABHD15, RFK, GRID2IP, ATP6V0B, CCN3,
AMY2B, JCAD, ARL15, MCUR1, IL1RAPL2, HSPA2, GFOD1, HLA-DMB, DRICH1, ALPL, XIAP, DOCK9, PCDH11X, SPCS3, COMTD1, KCNH2, ALDH1A2, MBLAC2, CDK5, CALCRL, RAB29, TMEM205, PLPPR5, GRPR, PPP4R4,
PPARGC1B, ADM2, DCHS2, CPZ, ATP6V0D1, SLC2A6, RRM2B, CREB3L1, TMEM54, EDA, YWHAB, SAMD8, FAM90A11, KISS1R, HDIP1, SULF2, AQP7, STOM, NSF, LARP6, SYN2, NRSN1, DNAJC3, HDAC11, SEMA3F,
TSPAN7, ARL17B, CNNM1, GLRX, CHRNA2, CLCN4, NDUFAF4, PLCXD2, ARHGAP44, H3-7, GFPT2, ATF7IP2, CPT1A, CUZD1, CNRIP1, ZMYND8, CHRFAM7A, KIAA0513, MTURN, EML4, LONRF3, STXBP5L, RAB4B, STRADB, DRC4,
KCP, KCNIP1, SACK1G, ADAM23, ZNF229, ITIH5, PNMA6A, PTGES, PHOX2B, RASD2, BEGAIN, SVIP, CCKBR, CHST13, LGALS12, OTUD1, RBM46, ALDH1B1, GOT2, GOLGA7B, MPPED1, SLC8A3, GPR37, MYC, EDA2R,
H2AJ, HAND2, TXNRD2, PSMG3, L3MBTL1, TMEM176A, MYZAP, IRAK2, TRNP1, RAB6B, CACNA1B, AVIL, KLHL4, LPA, ZDBF2, GABRB1, CTCFL, SLC43A1, RFLNB, KHK, LGALS8, GABRA2, HIF3A, ZNF99, DIAPH2,
MARCHF9, CACNA1G, LMBRD2, HOXB13, MED12, JAKMIP3, NUDT18, WASF3, SNX11, ZNF37A, DLGAP2, SPATA2L, LRRIQ3, WDR17, GSTM1, DLGAP3, RPP25, BATF3, MESP1, MED12L, ALDOC, PTPN3, OTULINL, RTBDN, PRRG1,
NIPAL3, FUT2, FGF12, MISP3, PRXL2A, TFAM, HERC5, MPP7, PXYLP1, SYT7, CEBPB, VWC2, CDC50A, PPP1R13B, TCERG1L, YIF1B, ANKRD34B, ANKRD18A, NPY5R, LEFTY1, COMT, SCN1A, SNPH, PCNX2, MAGEH1,
FGF7, PNLDC1, HPCAL1, CPLX1, CYFIP2, SLC39A11, TTC9B, WFDC5, OLFM3, SYTL5, SLC2A4, AGAP2, C1orf52, HLA-E, NIPA1, JAKMIP1, DCUN1D5, SLC46A3, LIG4, PSME2, CDH22, RUNX3, SETD3, KCNC3, RRAGD,
CASKIN1, OTUD7A, RELL2, IL11, GPR139, GOLT1A, MACROD1, KCNK3, DDX43, ACSL6, SMIM17, PADI2, MCF2, TRIM69, VSTM2L, PVR, VSTM2A, GRIN2B, CGB7, ALDH4A1, BBC3, ST8SIA6, ENTPD6, ZCCHC12, CHGA,
USP17L1, ESYT3, BCAS4, USP9X, ZNF248, GJC2, SEPTIN6, HTRA2, TXLNG, NDN, TFEB, MYO1D, KRTAP5-1, LHFPL3, GUCA1C, C14orf180, INPP5F, TNFSF9, DKK1, PPP3R1, LRIF1, HSPA4L, IL1RAP, SERPINI1, BEST1,
RGPD8, RNASEL, NLGN4X, IFRD1, INSYN2B, KRT222, KBTBD8, NME1-NME2, RAB39B, PGF, TAC4, SETD9, FAM124A, EPOP, DACT3, ACHE, GLCE, PABPC1L2B, MAGEL2, MDGA2, FKBP7, STPG2, KLB, ARHGAP18, GJD3,
TEX15, FBLN2, PGAM4, C5orf47, CNTNAP5, WARS1, KCNIP2, FCGBP, LMO7, NGEF, SCG5, GNAZ, TESC, FAM50B, SLC7A5, MAPK8IP1, RNASET2, PPP1R16B, GRK5, POMGNT2, GPX3, CLDN2, JPH3, SPMIP1, FOXL2,
NHERF2, KIF3B, ATP1A4, TENM1, RHOF, SPOCK3, TRHR, MAP3K15, GALNT9, DPYD, CEBPZOS, EIF5AL1, SLC35D4, CCNB3, UBE2E2, SC5D, APOO, NETO1, ELOVL4, RAB39A, LSMEM1, SKAP2, ATP8A1, FAM110A, ADRB2,
GPR108, KCNMA1, SLC2A3, NXPH2, FANCF, KCNH1, CDC42EP2, BEX5, CLN8, SPOCK1, PLA2G12A, ZNF555, USP17L4, HAP1, FAM234B, RGPD5, BTN3A1, VGF, USP17L7, RNASEK, CHRM4, AQP5, PRAC2, FKBP8, TLN2

Down-regulated or lower (667):
SPATA33, ZBED3, TLK2, RSPO3, SYF2, C1orf56, SGSH, EXOC7, MINDY1, NPPC, CCT3, SEPTIN2, SLTM, THBS3, GOLPH3L, UBQLN4, PRIMA1, SERINC2, ZIC4, JMJD7-PLA2G4B, CC2D2A, MAU2, DDX59, PYGO2, ALMS1,
PGAM2, PAQR6, HNRNPH1, ZBED6, MEX3A, RPL7A, ZNF85, F8A1, TOR1AIP1, PRMT7, ATXN2, LMNA, RPL13A, DYRK1A, KDM5A, ARHGAP17, FAM227A, NCAPG, SRGAP2B, FKBP9, DLX2, KHDC4, CTNND1, HSFX1, H6PD,
CNTLN, RCC2, ERGIC3, MACROH2A2, FLNA, CNNM3, AKAP8L, CHD1L, ZFY, FUS, ANKRD10, PDPR, TRIP6, BRD9, PIAS3, UCK2, MDM4, SCAF8, ZNF730, PRDX5, MACF1, PPP1R15B, WTAP, ATP8B2, PHF19,
PIGG, SDHC, USP25, POU2F1, DNAJC17, FKBP10, COL5A3, TOB2, UFC1, CBX5, NBPF14, TMDD1, MRPL9, PCDHB8, MOB1A, TJP1, VPS35L, CDK3, SHPK, EIF3G, ZC3HAV1L, YAP1, SNRPE, HNRNPA1, C22orf39,
LAMA1, TCTN2, DXO, SEMA3B, PMPCA, GJA5, ZNF154, ADCY6, RSL24D1, TPR, VIM, KATNIP, BLZF1, CYP4V2, PHOSPHO2, HFM1, HDGF, UBALD2, FBN3, C1QTNF7, TPM4, TEAD2, YJU2B, TOR1AIP2, NAALADL2,
SGF29, CEP128, DDX5, WSB1, SMURF2, L3MBTL2, ATRAID, TBL1Y, PSMD4, UHMK1, HDAC7, IVNS1ABP, RPL23, RPS3, MED15, RBM39, PCDHB12, PRB2, H2BC21, MED24, VPS37B, MPZ, CREBBP, KRTCAP2, DPM3,
EIF3D, RCBTB2, RPS14, NOTCH2, CYFIP1, IFT122, GLYCTK, IFT140, CPT1C, CCDC188, NFKB1, PI4KB, KIAA0753, EEF2, RBM14-RBM4, ATG2A, SMARCC1, PPIAL4H, CENPL, CREB3L4, EIF4A1, USP4, CRAMP1, FGFR2, RPS27,
ZNF462, ZNF281, ABCB10, SRSF11, COQ4, PEX19, DCAF8, OGA, RFX3, BBS1, EIF4B, LAMA4, UBE2Z, MPDU1, RBMX, OLFML2A, PNISR, ERBB3, D2HGDH, SH3BP2, CTSF, ILF2, POTEF, PSMB4, FAM120A,
TRPV1, ZNF558, TMEM168, ZCCHC3, DAG1, ASPN, ADAMTS15, SLC75A1, ACTN4, NBPF19, UTY, POU5F1B, TRIM8, MAP3K4, VPS72, PBRM1, CHSY1, NDUFS2, CDC20B, KEAP1, KIAA1755, ZDHHC1, RBM12, LTAP1, PPP1R12B,
ZNF107, MARVELD1, APH1B, CTDSP1, PHC1, TRPV3, ZEB2, TLCD3A, AIM2, H2AC6, TRIM13, SYDE1, OGT, BRPF3, ANKRD45, ATP9B, STX2, CARD16, AKR7A2, KDM5D, COL9A1, DYNLT2B, TAS2R20, PRDM16, INTS2,
HSPG2, NKAIN3, C1orf54, TSPEAR, ECM2, ACAD9, CDH2, ARHGEF2, CTSK, RNPEP, NBPF8, CCDC102A, PUM1, BCL2L2-PABPN1, PIP5K1A, H2BC4, ZNF362, PGAP3, POTEI, OLFML2B, ERBB2, RHOA, NOTCH2NLR, ENOSF1, USF1,
RPL31, ZNF644, SCAF11, CHTOP, KDM5B, WASF2, TMEM91, ARHGEF1, FBXL20, LRRC37A2, MAGED1, GGACT, SLC39A1, ACCS, P3H3, NECAP2, EIF1AY, RPS10, SUOX, E2F8, TGFBR2, IPO4, RFX5, TP53INP1, TOR3A,
PPFIA1, ENSA, STIMATE, SELENBP1, EGFLAM, TADA1, NBR1, ACIN1, PATZ1, MTA1, GZMA, ADAMTS4, RALGPS2, ZFHX4, CEP295, PCDHGC3, STK36, ATAD2B, LSM14A, ODR4, ASH1L, ZWILCH, QARS1, SLC15A3, RPS3A,
RFX1, SETDB1, SSR2, OGFOD2, RBM4, NACA, SCYL3, RBM8A, DDX6, PTPN21, POGZ, E2F7, UTRN, LRP5, SMAD3, KANK2, TRA2A, PBXIP1, DLGAP3, MED12, OR10H1, PBLD, C18orf54, BCL11B, GNA13,
ADAR, DIS3L, ABL2, RCC1L, LTBP3, TPT1, RBM5, INTS3, KIF1C, NCF2, RC3H1, CDC42SE1, RPS18, CHST14, LIX1L, RPS11, SMPD4, NBPF10, COX19, PMF1-BGLAP, PBX2, RAB13, UGDH, RPL28, GAS1,
TNFAIP8L2-SCNM1, RBM3, KMT5B, OBSL1, KAT7, ZNF772, KCNK5, ERBIN, DRC1, MARCHF7, CCNL2, ZNF528, TOP1, SCN4B, POM121C, FLAD1, ZNF710, TAS2R8, TELO2, CYTH2, EEF1G, RPS24, TIRAP, NOTCH2NLB, RPRD2,
ZNF606, ILDR2, RGS11, GLUL, PCDHB16, RYK, GDPD2, IGF2BP2, DELE1, NLGN4Y, ANGPTL1, KANSL1, SKIC2, TNS3, GTF2I, RPS8, SUCLG2, LAMC1, RHOXF2B, RPS9, RPL19, PUF60, RNF215, UBE3B, ZKSCAN1,
PCCB, PRSS48, COL2A1, ADNP, ADGRD1, PRCC, SMG5, GATAD2B, ZNF837, SEC31A, NUP214, MYH10, TRIM65, ARHGEF26, SPACA6, KIRREL1, KDM2A, ZNF136, MOV10, NPM1, ZNF827, CRTC2, UPF3A, SIX5, ASPA,
EGFL8, TLN1, PCDH11Y, PCDHB5, SASH1, CNTRL, APH1A, BCL9, PLEKHO1, EIF2D, USP6NL, PTBP1, TAS2R45, ETV3, EWSR1, ZFP36L1, NBPF11, TMEM39A, AXIN2, SMARCE1, IDH2, DROSHA, DHRSX, DNALI1, TSC2,
NBPF12, TAS2R46, NECTIN4, HNRNPAB, ZNF846, ITGA6, COL4A2, RPL6, AMOTL2, TGFA, ITPKB, CRTAP, RACK1, GTF2IRD2B, DARS2, PPOX, TXNIP, RPL29, DDX17, SPINK5, MTX1, PRKRIP1, LOC107987479, ZNF740, SLC27A3,
FIZ1, SREK1, ATF6, MARF1, LMNB2, PHF11, DDX3Y, C1orf198, RPL3, PRDM11, TMSB4Y, RPS27A, PIGU, KIAA0232, RPS4Y1, CIRBP, GFRA3, CDC73, GORAB, ZFP36L2, CTXN1, POGLUT3, RPL36AL, FES, DSCAM,
SLC12A2, SLC44A2, BAZ2B, ZKSCAN8, NFATC4, UBAP2L, ZBTB37, CCDC191, GPR17, POLR3C, OTUD7B, HNRNPK, PRRC2C, ZNF726, MAP3K11, RPL41, QRICH1, ZBED5, NANOGP8, CUL7, DMPK, EEF1A1, LRCH3, ZNF689, TAF15,
RPS6, HMGXB4, RUFY1, LENG8, VPS45, GTF3C6, NAP1L1, PDCD4, EPHB4, RPL10A, NEXN, TMED4, MYO15B, ZNF814, GON4L, CERS2, CEP350, XRCC1, POGK, B4GALT3, RPL12, SNAPIN, SOX10, RNPEPL1, DNAH1,
UXT, DUSP12, CRYBG3, SET, SRSF6, SIRAL2, GMEB2, EIF3L, IMPDH2, MCL1, TEKT2, TNRC18, RPL7, UNKL, YY1AP1, EXOSC10, MSTO1, PPP6R2, DRC8, TTLL3, PNRC1, MAT2B, BCL7C, TPM3, ASAP2,
IPO9, PLEKHA7, CARD8, MRPL13, BACC1, TMEM94, ZFTRAF1, ATP1A2, INAVA, USP9Y, PLXNB3, DIP2A, SRY, TK2, RNF115, RO60, MIA3, TIA1, ARHGEF11, DDX51, PLEKHA6, DENND6B, MMP15, MRPL24, DEDD,
KDM3B, NUP160, SYNCRIP, SNCAIP, MSL1, RPLP0, EPC2, RNF146, AGBL2, PCBP2, DDX39B, IKZF4, YPEL4, COPA, UNC119B, ST3GAL3, PLPP5, ZC3H11A, SPG7, DOCK1, GMIP, CUL9, RBBP6, NCSTN, SZT2,
FNBP4, SEMA4C, ZNF660, NUMA1, NBPF15, CBY1, KLHL12, HNRNPC, TARBP1, BPTF, BRD8, PRPF3, NRDE2, LRRK2, TP53, QKI, NUTM2G

Study: GSE187006
